CPC013 ASC 24H-btb06091sc-10.0
Homo sapiens, Enrichr library LINCS L1000 Chem Pert

Set type: genes differentially expressed after treatment with a drug or compound
Resource: https://clue.io/

Up-regulated or higher (15):
PRSS23, SYTL2, DUSP6, GULP1, HUNK, ADAM23, YIPF1, AGER, RAB3GAP2, DTNA, CCP110, HUS1, ARHGAP19, TBC1D1, DDX28

Down-regulated or lower (51):
ACTB, ADGRB3, ADRB3, AMZ2, ANK3, BAD, C1QBP, C6orf62, CCL5, CD86, CDC14B, CDKL5, CDKN1B, CES3, CHRNG, COL8A1, DAXX, DENND2D, DHRS2, DHRS7, DNAJC22, DPYD, DUSP22, DUSP3, EHMT1,
EPS8L2, ESRRA, FAM114A2, FBXO11, FBXO38, GFI1B, GRK3, GRN, HNRNPUL2, MYL9, OXCT1, PSMC6, SGCB, SH3BP5, SNCA, STAT5B, TIMM17B, ZC2HC1C, ZNF783, ZNF787, ZNF79, ZNHIT2, ZNHIT3, ZNHIT6, ZSCAN18,
ZSCAN2
